Organism: Mus musculus
Source: Enrichr library RNAseq Automatic GEO Signatures Mouse
Set type: genes differentially expressed between conditions of a GEO RNA-seq study

Up-regulated or higher (250):
6430548M08Rik 9330159F19Rik Aak1 Abca2 Abhd8 Acsl3 Acsl6 Adarb1 Ahi1 Aldh5a1 Amph Ap3m2 Hap1 Aplp1 App Arf3 Arhgap26 Arhgef9 Atp2a2 Atp6v0a1 Atp6v0e2 Atp6v1a Atp6v1b2 Atp6v1e1 Atp6v1g2
Atp9a Atrn Bend6 Bri3bp Brsk1 Bsn Btbd8 Ca8 Cacna1a Cadm4 Calm1 Calm3 Camk2a Camk2n1 Camkk2 Cdh2 Cdip1 Cdk14 Cdk17 Cdkl5 Celf2 Celf4 Chst10 Clasp2 Clstn1
Cntn1 Cplx2 Cspg5 Cyfip2 Dlg4 Dlgap1 Dnajc27 Dnajc5 Dnajc6 Dpp10 Dzank1 Efr3b Eif5a2 Enc1 Eno2 Enpp5 Hlf Erc2 Fam107a Fam171b Fat3 Fbxl16 Flywch1 Frrs1l Rufy3
Gabrb3 Gfod1 Glrb Gnal Gnao1 Got1 Gpm6a Gpm6b Gprasp1 Gria3 Habp4 Herc3 Hspa12a Hspa4l Ids Inpp4a Inpp5j Itpr1 Kalrn Kcnab1 Kcnab2 Kcnc1 Kcnd2 Kcnq2 Kif1a
Kif1b Kif3c Kif5a Kifap3 Kifc2 Klc1 Ldhb Lonrf2 Lrp11 Lrp8 Lsamp Fez1 Madd Magee1 Magi2 Map1a Map1b Map2k1 Map9 Mapk8ip1 Mapk9 Mapre2 Mapt Megf9 Micu3
Mobp Nap1l5 Napb Napg Ncam1 Ncdn Ndrg3 Ndrg4 Necap1 Nptn Nptxr Nrgn Nsf Nsg1 Ntrk2 Ntrk3 Ogfod1 Ogfrl1 Opcml Osbpl6 Oxr1 Pcsk2 Pde10a Pde1a Peg3
Pex5l Pfkm Pgm2l1 Phactr1 Phf24 Phlpp1 Phyhipl Pi4ka Pitpnm3 Pja2 Pkia Pak1 Plp1 Pnma8b Pnma8c Podxl2 Ppm1l Ppp1r9b Ppp3ca Prepl Mbp Prkacb Prkar1b Prkcb Prkcz
Prnp Psd3 Rab11fip4 Rab15 Rab3a Rab3c Rasgrf1 Rasgrp1 Reps2 Rgs7bp Ric3 Rnf14 Rnf227 Rtn3 Scamp1 Scamp5 Scn2b Scn8a Scrn1 Septin3 Septin5 Serinc1 Serpini1 Sfxn5 Sgtb
Sipa1l1 Sirpa Slc12a5 Slc1a2 Slc1a3 Slc2a13 Slc9a6 Smim13 Snap47 Snap91 Snhg11 Snrpn Spire1 Sptb Sptbn2 Stau2 Stmn2 Stxbp1 Sv2a Syne1 Synj1 Syp Syt11 Syt4 Tcaf1
Tceal5 Tiam1 Tmx4 Tom1l2 Tppp Trim32 Trim37 Tro Tspan7 Tspyl4 Ttc3 Ttll7 Ttyh1 Tubb4a Uchl1 Unc13a Vamp2 Wasf1 Wdr47 Wdr7 Ywhag Zbtb18 Zcchc18 Zfp365 Zwint

Down-regulated or lower (250):
Emp1 Eef1g S100a10 Gli1 Rgs5 Ctdsp1 Gm10177 Nfatc3 Ahnak Rps8 Myom1 Mylk Col1a2 Myh11 Palld Ifitm3 Sbno2 Msrb3 Rps19 Sec11a Rpsa Col18a1 Col4a1 Nfe2l2 Crtap
Iqgap1 Rpl36a Kdelr2 Rps25 Myo1c Rpl10a C1s1 Dap Hspg2 Rbpms Rpl35rt Cd9 Rpl18 Nme2 Gpx3 G3bp1 Cavin1 Rpl37a Esyt1 Flna Hnrnpab Cdh5 Rps5 Nr2f2 Dcn
Rps18 Psme2 Tpm1 Cav1 Cnn3 Lama5 Tle1 Cd63 Lgals1 Shc1 Sh3pxd2b Rps28 Igf1 Tapbp Zfp36l1 Myadm Col3a1 Rrbp1 Rps2 Cnn2 Synpo2 Col4a2 Myof Parp14 Arhgap29
Gm9843 Tpt1-ps3 Elk3 Ppib Gimap6 Ehd4 Ifitm2 Flnc Tpt1 Cdk2 Cdk4 Igfbp4 Naca Rps4x Svil Tagln Tln1 Rpl27-ps3 Igfbp7 Hmgn1 Trip10 Rps23-ps1 Eng Tfcp2l1 Smarcd2
Pecam1 Myh9 Fndc3b Myl9 Slc39a1 Calu B4galt1 Clic1 Tagln2 Rcn1 Rpl35 Trim56 Gm10275 Ephb4 Rnase4 Serpinf1 Rps24 Sec24d Col7a1 Gpx1 Ptbp1 Arhgef5 Myl6 Rack1 Rpl19
Ftl1 Cd93 Kdr Litaf Cavin3 Rps23 Trip6 Itgb1 Wwtr1 Txnip Cgnl1 Impdh2 Rps26 Trp53 P4hb Scpep1 Btf3 Egfl7 Vim Col15a1 Dstn Rbms2 Rarres2 Rps13 Myl12a
Adamts9 Nfatc4 Rpl8 Ctnna1 Rplp1 Lamb1 Pkdcc Adgra2 Yap1 Lman1 Scarf2 Zfp36l2 Pfn1 Rpl13a Col1a1 Aprt Wasf2 Rps3a1 Rpl28-ps1 Prdx1 Rps17 Ybx1 Ehd2 Stt3a Bzw2
Ltbr Rplp2 Pabpc1 H2-D1 Npm1 Smoc2 Tax1bp3 Anp32b Rpl10-ps3 Surf4 Cald1 Serping1 Gm8113 Esr1 Fn1 Rpl15 Rhoj Serpinh1 Sec61b Lima1 Parp9 Rpl13 Tgfbr2 Arpc1b Rps3
Lamc1 Tubb6 Rps20 Eef1a1 Rps14 Ddr2 Txndc5 Lims1 Acta2 Tpm4 Dock1 Rpl7a Tpm2 Arap1 Antxr2 Rpl41 Fkbp10 Msn Rplp0 Fkbp9 Mmp2 Fmo1 Mmp14 Gm15500 Ckap4
Rpl23a Pdgfra Vasp Ptk7 Rpl39 Laptm4a Rps9 Grb10 Lamb2 Eef1b2 Itpr2 Trim25 Lpp Mxra8 Rnf213 Col6a2 Tgm2 Aebp1 Tgfbr3 Rpl7 Plscr3 Col5a2 Nid1 Poglut2 Anxa2

Gene set: Peri-Implantation Period Relationship Gestating GSE139310 1
Study: GSE139310
